# CRCGN017_MCF10A.TP53.M_24H:H10

Organism: Homo sapiens
Source: Harmonizome dataset Carcinogenome Chemical Perturbation Carcinogenicity Signatures
Set type: small molecule perturbation
Association: gene-small molecule perturbation associations by differential expression of gene following small molecule perturbation
Measurement: gene expression by L1000 assay

tetracycline 101.47 um perturbation at 24 h in MCF10A.TP53.M (Carcinogenome)

Increased expression (447):
GFPT1 PCK2 MTHFD2 CXCL2 HMOX1 NUCB2 PYCR1 ATF4 AARS1 CHAC1 GARS1 SLC7A11 TRIB3 GRB10 LOC128125814 TXNRD1 ARHGEF2 SLC35B1 GLRX SLC1A4 P4HA2 CTSL ASNS CEBPG CARS1
CHIC2 SARS1 HYOU1 VSIG2 UGDH CCNA1 ECH1 DDX10 WIF1 PHGDH IL1B POLD4 PSAT1 XPOT FYN TES EIF4EBP1 CXCL3 SHMT2 DYRK3 SLC3A2 IFRD1 GMPPA YARS1 DNAJB9
HERPUD1 TRIB1 DECR1 TMEM39A HSPA5 UFM1 MANF SIL1 KLHL21 IBTK ARMCX3 LOC102724560 PTGS2 NARS1 MAP1LC3B SNAP25 TARS1 EPRS1 LARP6 RELB GTPBP2 FICD SQSTM1 IER3 WFS1
CHMP4B TNFRSF12A LYPLA1-TCEA1 P3H1 CDPF1 MAFG GOLT1A EDEM1 SYT1 WIPI1 MARS1 EGR1 WARS1 ATF3 STC2 IL1A SLC1A5 MYDGF ANKRD11 HSPA13 HBEGF SLC67A1 ACVR1 STT3A HMGCL
CALU MAP1B PRAF2 EGR3 TERF2IP NDEL1 SCFD1 NLRP4 SYNGAP1 HAX1 CSGALNACT2 MBD1 OPLAH SERPINB8 RBP4 SEC61B PLAUR HSP90B1 NIT1 SEC63 STAMBP G0S2 PGM3 PKIG SUCO
FHL2 RPN2 AMPH CSRNP2 KDM4A TXNDC15 PFDN2 PMAIP1 MOSPD2 CCPG1 SLC6A9 ODR4 TTC17 KCMF1 NFE2L1 DNAJC1 AP1G1 LIF P4HB IARS1 INKA2 PDGFA CCS SLC75A1 DNAJC3
SLC33A1 WHR1 RALA SLC50A1 DNAJC10 GCC1 GOLGA3 CTBS PPIB MRPS16 CAMTA2 MED8 ZFAND1 NPY5R RPS6KA2 CIRBP NUPR1 DERL2 LOC128125822 CYP27B1 AZIN2 ZNF281 PCSK1 VEGFA GMFG
DNAJB2 TESC CASK SSR3 HDLBP EIF2B4 AGA FOSL1 ATF6 SLC35F6 ARMCX2 SLC38A2 SEZ6L2 UNC5B RTCA DXO METTL22 RRAGC YIF1A GID4 APLP1 PDIA4 METTL25B CHGB KCTD5
SCCPDH ZZZ3 GALNS INHBE LRP10 PAMR1 PYGB PIEZO2 VEGFC SEC61A1 GORASP2 ZCCHC8 GADD45A UGGT1 PPCS UAP1 CDK2AP2 BEST1 RAB3GAP1 SLC30A1 CCL22 RPN1 TM9SF2 PAPPA2 TRIM2
KDM6B TMEM87A USO1 CREB3L2 NGRN NMNAT2 TAGLN3 CCT6B ATG13 OARD1 BDKRB2 UFL1 IFI6 SUPT3H SERP1 NRBF2 FBXL12 GDF5 NOS1AP DAD1 ATP2B1 SLC35A1 PDIA6 PGAP6 ARF4
RUNDC3A IGF2R ARMCX6 PRKRA KCTD15 EMC7 SEC24D GALE GNG5 SLC31A1 ALAS1 ALOXE3 CD55 PIGV VPS11 SLC35G2 BNIP3L MYH9 CRELD2 GRIN2A ARFGAP3 SLC39A14 GCLM SEC61G HMBOX1
KIF3B EPB42 SEL1L CREB5 NPIPB5 SMARCAL1 SARAF CD3D UPP1 ITPR2 GSK3B NIBAN1 CD63 BBOF1 TBL1X LIN7A PDE6G PHF20L1 SNAI1 SERINC3 ULBP1 TCP11L1 MSRA TP53BP1 TJP1
DRAP1 ESYT1 MEAF6 CANT1 SSR4 COPB1 PARP6 AVEN RBKS NCK2 SPATA2L RAB8B FNDC4 GLRX2 EIF1 WDR19 H1-0 CUL7 MAFF EFHC1 MAPK6 ZC3H15 STX8 ERCC1 GOLT1B
RWDD2A CCDC92 RAB32 ENOX1 TPBG EDN1 LOC107987462 RNF103 AKTIP DNAJC12 FKBP14 FAM114A1 ITCH NOL3 DHRS4 EGR4 AHSP HSD17B8 RAB3IL1 RAP1GAP SPG11 NTRK2 ITGA2 PAPPA TRIM8
SPX ATXN1 MRPS15 TBC1D19 DDIT4 INHBA POLI UGGT2 PRDM14 TNF LOC114841035 WBP4 NTM SSR1 AQP9 NAT9 DNAAF11 SEMA3B CEMIP FUT1 GSTZ1 ASS1 ELL2 GRIN2C IDUA
LTBR SDC4 SLC6A11 SHC1 MAP3K20 FST ACOT9 RMDN1 BET1 SMCP PIGK TM6SF1 RIOK3 AEN CCDC87 PYROXD1 TNFRSF10B RHOF SNCA RIPK2 ZYX THBS3 VPS52 PLK3 CDK5RAP3
ELF5 TMEM40 LMO4 MMP24-AS1-EDEM2 CBX4 TMED5 NBAS PPP1R11 CYB5R2 BRAF RGL2 AMZ2 BICDL1 SYN1 DDAH2 RING1 ACTMAP MSTO1 FOS EIF4G3 COPG1 COLGALT2 TMCC2 APH1B SV2B
F5 MICAL2 HSPA9 TMEM59 FKBP11 PLA2G4C COPZ2 WASHC3 TMED10 MAP4K4 CAVIN3 UNC13A PDE1A GABRB3 MKNK2 DCSTAMP SETD5 BRINP1 YBX2 SEZ6L PRELID3A OSGIN1

Decreased expression (413):
S100A4 DCK STMN1 POLE2 PCNA FEN1 HSPB1 TCTA TMEM109 MCM5 HSPA8 HOXA5 MCM3 PAFAH1B3 GINS2 CDK1 CENPM ASF1B SUV39H1 NUP85 MCM6 BIRC5 BAG3 CCNA2 MCM7
KIF11 MCM10 MYBL2 KIF20A ERCC6L SESN1 TSPAN6 MAD2L1 NUSAP1 ANKRD10 UQCR10 NEIL3 PSRC1 CDC45 RFC3 AKT1 POLA2 DBF4 NASP LRIG1 ACYP1 DLGAP5 GPD1L PRR15L CPNE3
OAT TRIP13 CCNB2 GINS1 CHAF1A MCM4 ELOVL6 MSH2 SNRNP25 ALDOC HSD17B11 CCNF B4GAT1 UBR7 DHFR RFC2 FOXM1 DNM1 CDC20 COX16 GINS3 SDHAF3 MCMBP SYNE2 CCNB1
KIF14 SPC25 CDK2 NSMCE4A KIF18B PRKAR2B CHAF1B PARP1 HADH TMPO SQOR PRPF31 NUP62 TMEM14A ZNF274 CCND3 CDT1 KIF4A TK1 DSCC1 VRK1 XRCC6 RMI1 NAT10 UNG
POLR2H PYDC1 CUTC NCAPD3 KRT13 ZNF813 AURKA SLC25A10 POLR1A ADI1 SNX10 DHX29 DNA2 RAD51AP1 DTL NUP160 MRPL12 LMNB1 BRCA1 NCAPD2 PRKCD PGAM4 ANP32A GPR88 OIP5
SNRPA CD320 PAXIP1 FKBP5 PRPF4 CRYZ PRKD3 RGS2 DNMT1 WDHD1 FANCI RAD51C NEK2 HMGB2 PSME1 GPS1 RRM1 POLR3K DDX23 EGLN1 NDUFA8 CEP55 PPM1G CROT CKAP2
FIRRM HACD3 CHEK1 ZWINT PRR5 SH3GLB2 CTNNAL1 CDCA3 UBAC1 ZDHHC6 ZNF107 MORC3 RPA3 PDSS1 PSMA2 PGRMC1 GTF2A2 CDC6 SLC46A3 CDC7 MYC ATAD2 XPNPEP1 SRSF3 DNAJA1
AURKB TATDN2 KCNA3 PWP2 HOXA4 DUT ELAC2 NUP107 RRM2 RBL1 GLO1 NAP1L4 SMNDC1 H2AC25 PFKM ZBTB24 KDM3B RLIG1 STARD7 RACGAP1 HMGB1 IRF2 TLE1 SMARCD2 PLCB3
HDAC2 GEMIN4 MRM2 POLD1 SYPL1 HELLS RFC4 PARPBP MYCBP PLEKHJ1 CENPX ATF5 PPIH MIS18A CCT8 MCM9 EIF4ENIF1 SERPINF1 CYCS E2F8 MSH6 CORO7-PAM16 PSMB10 ADH5 SLC37A4
BORA ABCC4 RFC5 POP5 SRSF2 DDX39A NUP93 CENPA PBK PRMT7 NELFB NELFCD CBR3 DPH2 RUVBL2 PLS1 SINHCAF ITGB3BP GYS1 HMGB3 CAAP1 TMSB10 BACE2 PRC1 CBX3
XPO1 APOBEC3C MKI67 POLE3 NLRP2B HMG20B IL18 SHQ1 NTHL1 RBM14-RBM4 RANGAP1 HAUS7 PRPF38B YEATS4 POLR2L POLR2K CSTF1 GMNN LINC02762 BICD2 ZNF207 KIF15 HSPE1 PLK1 FBXO5
IRAK1 TMX1 TIMM8A TUBA1B CDC42EP4 THUMPD2 UBE2L3 GOLM1 HNRNPM NCAPH KDM1A SPDL1 SNRPB TMEM50A ARHGAP11A TCEA2 WDR76 ADGRE5 ARHGDIB EXOSC9 ITGAE YKT6 SUZ12 KBTBD4 NUDT1
DTYMK TSPAN3 CLN6 MRPS2 TPD52-MRPS28 B4GALT5 POLR1G INSIG1 TDRD7 FAM32A PSMD3 EXO1 CD207 TNFSF10 MPC2 DBR1 CS POLR2D POLR2F POLA1 RNF38 BID BZW2 IRAG2 SMC4
ANAPC15 JPT2 ATRIP SHROOM2 AMDHD2 CDC25A FBXO34 ADRB2 FCER1A GSTP1 TOMM22 TFDP1 TIMELESS DEAF1 HNRNPA2B1 FABP5 CHCHD7 CKS2 PHF2 PSME3 DNTTIP2 CIAPIN1 GGA3 DNAAF2 POLM
ARHGAP8 DTX4 MRPL49 FGFR3 PSME2 SLC22A5 HPS5 DONSON MRPS34 ATAD5 CCDC86 SYNJ2BP UBAP2L TFCP2L1 TMEM160 SPON1 SERHL2 PHTF2 CLN5 PLSCR1 PRUNE1 DAG1 CDC25B NOL8 HNRNPR
MRPS27 UBP1 RPIA DSN1 FZD7 RAPGEFL1 HSDL2 HMCES TARBP1 VAV3 LBR FN3KRP MAGEA12 MVP THOP1 DNAJC15 NR2F6 TSC22D3 CISD1 TCOF1 TUBB4B UNC119 MRPS7 IPO9 NSDHL
ATAD2B FAM234B STEAP4 NMU HOXA2 COA1 RPP30 KYAT1 AHSA1 PSMB3 FMR1 UXT TRAP1
